# Pemetrexed_A-172

Organism: Homo sapiens
Source: Harmonizome dataset Tahoe Therapeutics Tahoe 100M Perturbation Atlas
Set type: drug perturbation
Association: gene-drug perturbation associations by differential expression of gene following drug perturbation
Measurement: gene expression by RNA-seq

Pemetrexed perturbation in A-172 cell line (Tahoe Therapeutics)

Increased expression (100):
SERPINE1, AKAP12, MYH9, FLNA, SPTBN1, BHLHE40, FBN1, FLNB, L1CAM, TNIP1, APP, PPP1R15A, CRIM1, SEPTIN9, NFE2L1, COL3A1, BNIP3L, PALM2AKAP2, HNRNPA1, COL8A1, MSN, HIVEP2, DDX1, DLG1, LAMC1,
IFIT2, SPTAN1, ARHGEF2, VEGFA, NAV2, LOXL2, TNFRSF10B, CD109, CDPF1, ABCA1, ARRDC3, STC1, FNDC3B, FTH1, COL6A1, KDM6A, SOX9, SRRM2, ZMIZ1, NPM1, IFIT1, DDIT4, RNF24, SUPT6H, VIM,
SOD2, TOP2A, HSP90AB1, ITPRID2, AKT3, SH3BP2, SETD5, KCNMA1, ANKRD33B, P4HB, NAMPT, SLC22A23, UBA6, YWHAQ, KMT2A, AFDN, HUWE1, HMGB2, DYNC1H1, PABPC1, SLC41A2, UGCG, MTCL1, UBQLN1, CALR,
SUCO, OPTN, RPS3, PLEKHA2, RHBDF2, DENND5A, KIF16B, BIRC3, ITPR3, GIGYF2, COL5A2, MIDEAS, PSMD2, SP3, WAC, INSIG2, P4HA2, AARS1, CHD3, KRT18, COL4A1, MLLT10, PICALM, AXL, FERMT2

Decreased expression (100):
- GAPDH (glyceraldehyde-3-phosphate dehydrogenase)
- TMSB10 (thymosin beta 10)
- SPARC (secreted protein acidic and cysteine rich)
- HSPA5 (heat shock protein family A (Hsp70) member 5)
- HLA-B (major histocompatibility complex, class I, B)
- DCBLD2 (discoidin, CUB and LCCL domain containing 2)
- S100A10 (S100 calcium binding protein A10)
- CSTB (cystatin B)
- LOX (lysyl oxidase)
- NAV1 (neuron navigator 1)
- CDH13 (cadherin 13)
- MT2A (metallothionein 2A)
- KCNQ5 (potassium voltage-gated channel subfamily Q member 5)
- ADAMTS6 (ADAM metallopeptidase with thrombospondin type 1 motif 6)
- LMNA (lamin A/C)
- S100A6 (S100 calcium binding protein A6)
- AHNAK (AHNAK nucleoprotein)
- HSP90B1 (heat shock protein 90 beta family member 1)
- LOC112694756 (uncharaterized LOC112694756)
- FBXL7 (F-box and leucine rich repeat protein 7)
- CCND1 (cyclin D1)
- HLA-C (major histocompatibility complex, class I, C)
- MBD5 (methyl-CpG binding domain protein 5)
- ACTG1 (actin gamma 1)
- IGFBP3 (insulin like growth factor binding protein 3)
- CD44 (CD44 molecule (IN blood group))
- SUCNR1 (succinate receptor 1)
- SMYD3 (SET and MYND domain containing 3)
- RIGI (RNA sensor RIG-I)
- DST (dystonin)
- IFI16 (interferon gamma inducible protein 16)
- DIRAS3 (DIRAS family GTPase 3)
- SLC38A1 (solute carrier family 38 member 1)
- MT1X (metallothionein 1X)
- HS3ST3A1 (heparan sulfate-glucosamine 3-sulfotransferase 3A1)
- SAMD9 (sterile alpha motif domain containing 9)
- SERPINB6 (serpin family B member 6)
- MEIS2 (Meis homeobox 2)
- STAT1 (signal transducer and activator of transcription 1)
- TPT1 (tumor protein, translationally-controlled 1)
- SCD (stearoyl-CoA desaturase)
- MARCKS (myristoylated alanine rich protein kinase C substrate)
- IFITM3 (interferon induced transmembrane protein 3)
- ZBTB20 (zinc finger and BTB domain containing 20)
- RRBP1 (ribosome binding protein 1)
- POTEF (POTE ankyrin domain family member F)
- GNB4 (G protein subunit beta 4)
- MAP1B (microtubule associated protein 1B)
- CACNA2D3 (calcium voltage-gated channel auxiliary subunit alpha2delta 3)
- CAVIN1 (caveolae associated protein 1)
- CD99 (CD99 molecule (Xg blood group))
- ABI3BP (ABI family member 3 binding protein)
- TAGLN2 (transgelin 2)
- PODXL (podocalyxin like)
- RPL35A (ribosomal protein L35a)
- FUS (FUS DNA/RNA binding protein)
- COL1A2 (collagen type I alpha 2 chain)
- CSNK1A1 (casein kinase 1 alpha 1)
- MX2 (MX dynamin like GTPase 2)
- IMMP2L (inner mitochondrial membrane peptidase subunit 2)
- NIPBL (NIPBL cohesin loading factor)
- S100A11 (S100 calcium binding protein A11)
- RSAD2 (radical S-adenosyl methionine domain containing 2)
- H3-3B (H3.3 histone B)
- CDH2 (cadherin 2)
- MAP4 (microtubule associated protein 4)
- AP3B1 (adaptor related protein complex 3 subunit beta 1)
- HIVEP3 (HIVEP zinc finger 3)
- IFITM1 (interferon induced transmembrane protein 1)
- RPS15 (ribosomal protein S15)
- RPLP2 (ribosomal protein lateral stalk subunit P2)
- TBCA (tubulin folding cofactor A)
- GLG1 (golgi glycoprotein 1)
- DKK1 (dickkopf Wnt signaling pathway inhibitor 1)
- CUX1 (cut like homeobox 1)
- TRIO (trio Rho guanine nucleotide exchange factor)
- SAMD9L (sterile alpha motif domain containing 9 like)
- GBE1 (1,4-alpha-glucan branching enzyme 1)
- SLC39A11 (solute carrier family 39 member 11)
- PARP14 (poly(ADP-ribose) polymerase family member 14)
- RPS6 (ribosomal protein S6)
- ITGA3 (integrin subunit alpha 3)
- ITGA2 (integrin subunit alpha 2)
- RPS6KA2 (ribosomal protein S6 kinase A2)
- B2M (beta-2-microglobulin)
- RPS21 (ribosomal protein S21)
- VTI1A (vesicle transport through interaction with t-SNAREs 1A)
- ANKRD10 (ankyrin repeat domain 10)
- RHOBTB3 (Rho related BTB domain containing 3)
- CALM2 (calmodulin 2)
- SLC38A2 (solute carrier family 38 member 2)
- NDRG1 (N-myc downstream regulated 1)
- BPTF (bromodomain PHD finger transcription factor)
- EHBP1 (EH domain binding protein 1)
- TPR (translocated promoter region, nuclear basket protein)
- DCLK2 (doublecortin like kinase 2)
- FGF13 (fibroblast growth factor 13)
- HSP90AA1 (heat shock protein 90 alpha family class A member 1)
- RPS24 (ribosomal protein S24)
- HSPB1 (heat shock protein family B (small) member 1)
